CSNK1A1 knockdown 96h HA1E
Homo sapiens, Enrichr library L1000 Kinase and GPCR Perturbations

Set type: genes differentially expressed after knockdown, knockout, mutation or overexpression of the named gene
Resource: https://clue.io/

Up-regulated or higher (300):
ABHD6, ACHE, ACKR5, ADAMTS7, ADCY10, ADGB, ADRA1A, AGGF1, AKAP5, AKIRIN2-AS1, AMELX, ANKRD36BP2, ANKS1B, AOC4P, AP4M1, ARL15, ARMC9, ARPIN, ASB7, ATF7, ATP1B4, ATP2B3, ATXN3, AVP, AZGP1P1,
B3GALT1, BBS9, BCL9, BRD7P3, BRS3, BTG4, CA5B, CAPN10, CAPN11, CASP10, CCDC121, CCDC30, CCDC33, CCT8L2, CEACAM4, CEP104, CEP83, CFAP43, CFAP44, CFAP46, CFAP74, CIITA, CNGB3, CPLX2, CR1,
CRYBB1, CT62, CYLC1, CYP2R1, DBF4B, DDR1-DT, DGKE, DMWD, DNAH3, DNAJC16, DOCK5, DRC8, DRD2, DRD4, DROSHA, DSCR4, ECEL1, EDA, EFNA4, ELAC1, EXD2, EXOC6B, F2RL3, FABP2, FAM186A,
FAM224A, FBXO4, FBXW10B, FCGR1A, FCN2, FGD2, FOXD2, FOXD3, FOXH1, FSTL4, GDAP2, GEMIN8, GIPR, GLP1R, GLP2R, GNAT1, GOLGA2P5, GOLGA8G, GP6, GPATCH4, GPR135, GPR162, GPR4, GPX5, GRIN1,
GRIP1, GRK1, GTPBP10, H4C7, HCN2, HCN4, HCRT, HCRTR2, HEATR6, HERC2P3, HEXA-AS1, HGC6.3, HLA-DRB4, HMGN5, HRH4, HS3ST3B1, HTR2C, HTR4, HYAL3, HYDIN, IFNW1, IGH, IGHG1, IMPG1, IQCH,
IQCK, IQSEC2, IQSEC3, JAK3, JHY, KCNC2, KCND3, KCNJ5, KERA, KIAA0319, KIR3DX1, KLF17P1, KNL1, KRT19P2, KSR1, LAMA1, LFNG, LHCGR, LINC00474, LINC00652, LINC03124, LOC100130741, LOC441601, LOC646934, LOC647070,
LPAL2, LRTM1, LY6G6E, MAGEL2, MEGF8, MOGAT2, MOS, MROH9, MTMR8, MUC3A, MUC3B, MYCT1, MYH15, MYH7B, MYL10, MYO7B, MYOG, NAA40, NDUFAF5, NECTIN1, NEU2, NEURL1, NEUROG3, NIN, NLGN3,
NMBR, NMRK2, NOD1, NPHP1, NTSR2, NUDT7, NUP50, NYX, OPRD1, OPRM1, OR12D2, OR2H2, OR2J2, OR7C1, OTOF, OTULINL, PAX3, PBRM1, PCDHGA11, PDCL, PDE10A, PDE11A, PDE4D, PDIA2, PGP,
PIWIL1, POFUT2, PPARG, PRDM13, PRDM9, PRKACA, PRMT2, PRO2964, PRSS53, PSD, PSKH1, PURG, RAD51B, RAP2B, RASAL2, RBBP4, RBPJL, RNF2, RPGRIP1L, RRAGB, RTEL1, RYR2, S1PR2, SARDH, SCN10A,
SCRN3, SEMA4G, SGCD, SH3TC2, SLC1A6, SLC26A6, SLC4A5, SLC5A7, SLC6A2, SMIM8, SNTA1, SNTB2, SOCS3, SOCS6, SPAM1, SPATA31C2, SPIN2A, SPTBN4, SRD5A2, SRI, SSX7, TAS2R14, TAS2R4, TBL1Y, TCP10L3,
TEX11, TEX13A, TEX15, TEX41, TIGD6, TIMM50, TLR6, TMC7, TMEM144, TNP2, TPI1, TRGV5, TRIM46, TRMT44, TRPC5, TSGA10, TTC12, TTC38, TUBA8, URB1, USP21, VENTXP1, VIPR2, VPS50, VSX1,
WDR7, WSCD2, YIF1B, YWHAH-AS1, YY1, YY2, ZC2HC1C, ZFP64, ZNF132, ZNF174, ZNF197, ZNF214, ZNF221, ZNF224, ZNF235, ZNF287, ZNF329, ZNF384, ZNF419, ZNF471, ZNF639, ZNF695, ZNF780B, ZNF8, ZPR1P1

Down-regulated or lower (300):
AANAT, ABCC8, ABHD8, ABL2, ACKR2, ADAM15, ADGRB1, ADGRB3, ADGRE3, ADM2, AFF2, AFG2B, AGRP, AMBP, ANAPC13, ANKHD1, ANKRD12, ANKRD34C, ANP32CP, APOL5, ARL8B, ARR3, ASMT, ATG13, ATP4A,
ATP6V0A2, ATP6V1G2, AUNIP, AXIN1, BABAM2, BCORL1, BFSP2, BLMH, BOK, BRCA1, BTBD18, BUB1, C1QL1, C6orf15, CACNG4, CADM3, CBL, CBLB, CDC14A, CDC25C, CERS4, CGGBP1, CHAT, CHRM4, CINP,
CLASP2, COL19A1, CRB1, CRHR2, CRYGA, CSNK1A1, CTNNA1, CXCR1, CXCR3, CYCS, DAPK3, DCAF1, DCAF13, DCAF15, DDX54, DHRS12, DIS3, DISC1, DLEU2, DLGAP1, DLGAP4, DLK2, DNAJA3, DNAJB12, DNAJB5,
DOT1L, DRD5, DSCC1, DTNB, DTX2P1-UPK3BP1-PMS2P11, EDN2, EIF2S2, EIF5, EMC3, EMILIN2, EML2, EPB41, EPHB1, ERBB3, ERP44, EYA3, FAAP24, FAF2, FAM76A, FANCC, FBXO38, FGF6, FKBP15, FKBP8, FMO6P,
FOXO3, FSTL1, FZR1, GABRD, GGA3, GLYR1, GNB1L, GNG13, GPR173, GRIA4, GRK6, GTF3C3, GTF3C5, GTSE1, GUCA1B, H2AC4, H2AP, H3-4, H3C3, H4C6, H6PD, HAT1, HCG9, HNRNPC, HOXC5,
IL12RB1, IL17RC, IL19, IL23A, INPP5B, INPP5K, IP6K1, IPPK, IRAK4, JPT2, KANSL3, KCNB2, KCNE2, KCNH2, KCNJ14, KCNJ9, KIF18A, KIF2C, KIFC1, KLF12, KLF15, KLHL22, KMT2D, KRT33B, KRT37,
KXD1, LMTK2, LOC100130354, LOC100287483, LOXL3, LRRC8E, LY9, MAFK, MARS1, MAS1, MAST1, MC3R, MC5R, MCPH1, MCTS1, MGC2889, MKRN2, MKRN3, MKRN7P, MLH1, MMP17, MOB4, MON2, MRPL35, MRPS16,
MT4, MTERF4, MTMR3, MTRF1L, MYT1, NAT8B, NCAPH, NCAPH2, NCBP1, NCLN, NEMP1, NEUROD2, NEUROG1, NHLRC2, NOCT, NOL12, NPAP1, NPTXR, NRF1, NRL, NTNG1, NUP88, OBSCN, OCM2, ODAD2,
ONECUT1, OPRL1, OR10C1, OR1D2, OR2H1, OR2J3, OR2S2, OR6A2, OR7A17, OXSR1, P2RY4, PAPPA2, PARP2, PCDHA3, PCDHGC3, PCGF1, PDHA2, PDLIM4, PDPR, PES1, PEX16, PIGL, PITPNB, POLDIP3, PPIL2,
PPP1R37, PRAMEF12, PRPF4, PRR34, PRY, PSMD9, PSPN, PTGER3, PTPN11, PWP1, RCVRN, REEP5, RNF10, RNF39, RNH1, RORB, RPGRIP1, RPH3A, RPL24, RPL27, RPL7, RPL9, RPS12, RPS24, SCRT1,
SEC61B, SFSWAP, SHC3, SHPK, SIRT6, SLC12A4, SLC22A2, SLC34A1, SLC35F6, SLC5A2, SLC8B1, SMARCA4, SMC2, SRCAP, SSTR4, STEEP1, SYT13, TAAR5, TAOK2, TAS2R13, TIMELESS, TM9SF4, TMEM214, TOE1, TP53I11,
TPSD1, TRAPPC9, TRIP11, TRMO, TRPC7, TRPV4, TUBB6, UBE2I, USP15, USP29, VAC14, VARS1, VDAC2, VPS13A, WDR4, WDR48, WDR55, WDR76, WRNIP1, XAB2, ZDHHC6, ZFYVE9, ZIC4, ZNF507, ZZEF1
